Organism: Homo sapiens
Source: Enrichr library LINCS L1000 Chem Pert
Set type: genes differentially expressed after treatment with a drug or compound
Resource: https://clue.io/

Up-regulated or higher (21):
NBR1 IFITM1 GABARAPL1 RB1CC1 LAMP5 CLEC2B GAS1 ALDH2 PLAAT3 FZD7 MT1F MGP MT1G FZD6 PDZK1IP1 ITGAV RFX5 BST2 MMP7 H2AC6 ERBB3

Down-regulated or lower (15):
CCDC86, CD36, CD52, COL3A1, DHRS2, EFNB2, FABP5, FASN, FHL1, GNAI1, KLF10, PEG10, POSTN, SPRY1, ZYX

Gene list: LJP005 BT20 24H-buparlisib-0.37
